Organism: Homo sapiens
Source: Enrichr library LINCS L1000 Chem Pert Consensus Sigs
Set type: genes differentially expressed after treatment with a drug or compound
Resource: https://maayanlab.cloud/sigcom-lincs/#/Download

Up-regulated or higher (240):
COL4A2, LITAF, IFRD2, OSR2, MYBPC1, IRF8, RNASEH2A, CD1C, DNM1L, AKR7A2, IGFBP2, RNF167, MMP3, MXRA7, HHEX, RNASE6, FKBP4, FZD5, TRMT5, BST2, EFHD2, DHRS3, MLPH, GATA2, KLHDC3,
LEF1, ALG13, CHST2, TPI1, FGL2, CHN1, MCM5, SOD2, PACSIN3, NUDT4, COL15A1, BANF1, TBX3, NCAM1, CXCL10, MEA1, CD9, IKBKE, NQO1, SLCO4A1, NKX3-1, TXNIP, TMSB15A, CCL8, LTF,
CKB, IRS2, PLXDC1, PHC1, HPCAL1, CNPY3, MAN1C1, APOBEC3B, NOX4, NVL, USP48, NARF, OTUD3, FGFR3, AMT, SPARCL1, VEGFA, LGALS1, AGRN, DDX39A, DCLRE1C, GPX3, PRPS1, TESK1, STC1,
HMGB2, CCL5, PIEZO1, PLVAP, GPRC5C, BIRC5, NFATC3, PRAME, TRIM13, UBL3, GPR18, CASP9, PDLIM4, TGFB1, MSMB, PFKP, DGKD, SERPINF1, ARL4A, TMEM254, GDF15, TUBB4B, POLG2, NUSAP1, CXCL9,
ARG2, DEAF1, FOXA1, MLF1, ACP5, GREM1, HSPA4, RGCC, RAI2, TGFB1I1, SIDT1, SLC15A2, NTAN1, GCLC, PEX11A, PLOD2, CITED2, BANK1, FCER2, SOBP, CAPZB, PLPP3, CSAD, CTSH, SI,
LYZ, GZMK, PRIM1, CHIC2, ORC1, SOCS1, ENO2, DDI2, LGR5, DHRS2, THAP7, KLK3, AMPD3, EPS8, TMEM158, B4GALT3, PTTG1, BASP1, SLC7A5, CCNB1, SETD6, CLGN, SGK1, PLCXD1, HLA-DMB,
EFHC1, FRZB, TRIB2, HIC2, CDS1, MGAT4A, MARCKSL1, HMGN2, FCGBP, CCDC86, IL10RA, KYNU, RAD23B, UCP2, PTGES3, HLA-DQB1, USP7, MYLIP, CD83, PDAP1, SLC44A4, RRM2, SLC25A14, NRN1, PCP4,
NMU, CLEC10A, DEFA5, ADAMDEC1, TGFBI, CFAP45, RERE, LGALS2, KLK2, COL6A3, ZBBX, CLEC7A, TOX3, CAMK2N1, APOBEC3G, TMEM14B, CXCL11, IFITM1, SLC2A4RG, COPS7A, PLA2G4A, SLC6A8, POU5F1B, P4HA1, MMP9,
IDO1, SLC22A4, CASP10, HOOK2, ARNT2, TFF1, ZWINT, PCNA, CKLF, PGAM1, CCR1, APBB2, KCNN2, INPP5A, PPOX, CTSK, STAG3, HMBS, HSPG2, HLA-DQA1, CSGALNACT1, NEK2, PEG10, NELL2, SDC2,
PAN2, MICAL2, COL1A2, SAMD4A, GPNMB, LPAR6, F5, SERPINB6, KAZN, SPA17, HLA-DPA1, FOXG1, MB, MAF, USP18

Down-regulated or lower (247):
PNMA8A, SPINK1, EHD2, MMP7, PABPC4, CXCL14, MCL1, FEZ1, FGA, CLINT1, SERPINB5, ZNF185, HOPX, ADGRG6, RNF13, E2F2, MBD2, MALL, ZFP36L2, GSPT2, SMAD2, CRCT1, S100A8, TP53I3, C7,
SLC39A8, SCG2, RRAGC, PERP, GMFB, SLC12A2, MAB21L2, ANKRD11, NNMT, EIF1AY, STMN2, PNMA2, ARL6IP5, DOK5, KLF5, SCNN1A, SPRR2B, SEL1L, FGG, CLDN10, CXADR, ABCA3, PTP4A1, PDZK1IP1, NMNAT2,
SYBU, WASHC4, AHNAK2, IFNGR1, SCRG1, ITPRID2, PI3, BTG3, ELF3, ABCB1, CHAC1, NRCAM, ASS1, LPL, LPIN1, ZMAT3, STK17A, BEX1, SPP1, DNAJC6, ZBTB16, NPR3, KRT17, FGB, FCN3,
ACSL5, PELI1, CCDC6, PENK, IL1R1, TFPI, ACAT1, IL18, ZFP36, SNAP25, RUNX1, EEIG1, ZNF91, ARFGEF2, NCOA3, ITGBL1, HPGD, TLR4, PLAGL1, EREG, CEACAM6, ARHGAP29, SPRR1A, LGALS4, CEACAM5,
SORL1, MYOF, OSBPL1A, SLURP1, GPM6B, SPINK2, GC, LMO3, KDM5D, GOT1, FABP5, NOLC1, SFTPA2, NAMPT, SYNM, LGALS3BP, ANK3, POPDC3, FKBP14, CRYAB, AKR1C3, WIPI1, ATF3, ATP6V1H, CLDND1,
PLSCR4, FGFBP1, GABRP, SOX11, KRT1, HSPA1A, FLT3, ADGRL2, KRT14, KLK10, DKK1, CXCL3, PLEKHM1, ZMPSTE24, SLC7A11, PDZD2, KRT6B, LAMP3, FLRT3, ADAM10, C4BPA, RBM34, PAPSS2, USP6NL, CXCL2,
BEX3, KLK5, PSAT1, BCL2A1, FKBP5, SDC1, SPRR1B, FABP4, PPA1, IL33R, SFTPC, KRT23, SOWAHC, SH3YL1, CLU, IDE, CXCL8, SLCO1B3, DLD, IVL, CLIC5, BICC1, MGLL, PHLDA1, SCEL,
MT1X, TLE4, TSPAN3, IFI27, SRPX2, SLPI, GJB3, KRT2, SUPV3L1, TGFBR2, ERLIN1, PTX3, KLK11, GPX7, KLK7, QKI, CLTB, ADGRG2, FASTKD5, VCAN, DHCR24, ABLIM1, CCND1, GATM, CXCL5,
DEFB1, ALAS1, ZW10, SERINC1, NFASC, SPRR3, ATG3, DSG3, AKR1B10, CRYBG1, DSC3, S100A9, AREG, RCN1, RAPGEF5, MSLN, ADAMTS1, HEATR1, CRABP2, YIPF5, SPINK5, GNAS, PRKCQ, KRT19, FGFR4,
TM4SF1, BCAT1, PPBP, EEF1A2, GPER1, CA12, SERPINA5, THBS1, TRIM29, HAND1, ACAT2, GNAI1, HBB, VPS4B, HSPA13, TM4SF4, ALCAM, CRP, MCOLN1, TMEM100, CXCL12, LAMB1

Set: Etoricoxib
